Gene set: halcinonide-2185
Species: Homo sapiens
Database: Harmonizome dataset CMAP Signatures of Differentially Expressed Genes for Small Molecules
Set type: small molecule perturbation
Association: gene-small molecule associations by differential expression of gene following small molecule perturbation
Measurement: gene expression by microarray

Increased expression (98):
ABHD2, ADCK2, ADORA3, ALDH1L1, ALDH4A1, AQP7, AREG, BCL2L10, BIN1, BMP7, CAMK1G, CCL20, CD163, CFTR, CLDN7, CRHR1, CYP3A5, DSCAM, DUSP1, EMP2, F11R, FAM13A, FAS, FCN2, FKBP5,
FLT3, FPR2, FRMPD1, GLRA1, GPR3, GRIP2, GSN, HOXA11, IGHG1, IL11, IL1R1, IL1R2, ISG20, ITK, KCNJ2, KCNJ5, KCNK1, KIR3DX1, KLHL36, LILRB3, LMTK1, LY6G6C, MAF, MAFB, MBP,
MDFI, MNX1, MT1HL1, MTA2, MTMR3, MYH14, N4BP2L2-IT2, NCR2, NF1, NOL3, NR6A1, NRP1, OLAH, OR2F1, PASK, PDE4DIP, PDGFB, PER1, PLEKHF1, PLSCR3, PRKAG2, PSEN2, RAB11FIP3, RHOH, RIPOR2,
RNASE1, RPL7, RPRM, SDC2, SIPA1L1, SLC26A4, SOCS1, SORBS3, SPOCK1, SPTLC2, SRD5A2, TBXA2R, THBS1, TMEM176A, TMOD1, TMT1A, TPST1, TSC22D3, UPP1, YBX2, ZBTB16, ZER1, ZNF428

Decreased expression (99):
- ABCA7 (ATP binding cassette subfamily A member 7)
- ACADS (acyl-CoA dehydrogenase short chain)
- ADAM15 (ADAM metallopeptidase domain 15)
- ADAMTS5 (ADAM metallopeptidase with thrombospondin type 1 motif 5)
- AFDN-DT (AFDN divergent transcript)
- APOBEC2 (apolipoprotein B mRNA editing enzyme catalytic subunit 2)
- APOL6 (apolipoprotein L6)
- ARSB (arylsulfatase B)
- BGLAP (bone gamma-carboxyglutamate protein)
- BTBD18 (BTB domain containing 18)
- C14orf93 (chromosome 14 open reading frame 93)
- CAMK4 (calcium/calmodulin dependent protein kinase IV)
- CBR1 (carbonyl reductase 1)
- CCDC71 (coiled-coil domain containing 71)
- CCDC9 (coiled-coil domain containing 9)
- CCL2 (C-C motif chemokine ligand 2)
- CD37 (CD37 molecule)
- CD52 (CD52 molecule)
- CDA (cytidine deaminase)
- CEP97 (centrosomal protein 97)
- CHMP6 (charged multivesicular body protein 6)
- CHRNA9 (cholinergic receptor nicotinic alpha 9 subunit)
- CHST10 (carbohydrate sulfotransferase 10)
- CIDEC (cell death inducing DFFA like effector c)
- CLGN (calmegin)
- CNR2 (cannabinoid receptor 2)
- COL9A2 (collagen type IX alpha 2 chain)
- CTRL (chymotrypsin like)
- CTSG (cathepsin G)
- DUSP8 (dual specificity phosphatase 8)
- ENPP2 (ectonucleotide pyrophosphatase/phosphodiesterase 2)
- FAM222B (family with sequence similarity 222 member B)
- FBXW4P1 (F-box and WD repeat domain containing 4 pseudogene 1)
- FEZ1 (fasciculation and elongation protein zeta 1)
- GJA1 (gap junction protein alpha 1)
- GLCE (glucuronic acid epimerase)
- GPR18 (G protein-coupled receptor 18)
- GPR85 (G protein-coupled receptor 85)
- GRAMD1B (GRAM domain containing 1B)
- HDAC5 (histone deacetylase 5)
- HP (haptoglobin)
- HPSE (heparanase)
- IDI2-AS1 (IDI2 antisense RNA 1)
- IFNAR1 (interferon alpha and beta receptor subunit 1)
- IFT56 (intraflagellar transport 56)
- IFT81 (intraflagellar transport 81)
- IL4R (interleukin 4 receptor)
- KMT5A (lysine methyltransferase 5A)
- KPNA5 (karyopherin subunit alpha 5)
- LAMP5 (lysosome associated membrane protein 5)
- MEFV (MEFV innate immunity regulator, pyrin)
- MEGF8 (multiple EGF like domains 8)
- METRN (meteorin, glial cell differentiation regulator)
- MMP9 (matrix metallopeptidase 9)
- MPP3 (MAGUK p55 scaffold protein 3)
- MUM1
- NFE2L3 (NFE2 like bZIP transcription factor 3)
- NOTCH1 (notch receptor 1)
- OR1D2 (olfactory receptor family 1 subfamily D member 2)
- PARG (poly(ADP-ribose) glycohydrolase)
- PDE6H (phosphodiesterase 6H)
- PER3 (period circadian regulator 3)
- PGGT1B (protein geranylgeranyltransferase type I subunit beta)
- PIPOX (pipecolic acid and sarcosine oxidase)
- PKIG (cAMP-dependent protein kinase inhibitor gamma)
- POLL (DNA polymerase lambda)
- PRR14L (proline rich 14 like)
- PSD4 (pleckstrin and Sec7 domain containing 4)
- QPCT (glutaminyl-peptide cyclotransferase)
- RAB3A (RAB3A, member RAS oncogene family)
- RAB3IL1 (RAB3A interacting protein like 1)
- RFPL3 (ret finger protein like 3)
- RPL13P5 (ribosomal protein L13 pseudogene 5)
- SETD1A (SET domain containing 1A, histone lysine methyltransferase)
- SGPP1 (sphingosine-1-phosphate phosphatase 1)
- SLC22A14 (solute carrier family 22 member 14)
- SLC27A5 (solute carrier family 27 member 5)
- SLC2A6 (solute carrier family 2 member 6)
- SLC38A12 (solute carrier family 38 member 12)
- SLC38A6 (solute carrier family 38 member 6)
- SLC8B1 (solute carrier family 8 member B1)
- SMPD2 (sphingomyelin phosphodiesterase 2)
- STARD3 (StAR related lipid transfer domain containing 3)
- STK25 (serine/threonine kinase 25)
- STX11 (syntaxin 11)
- TEC (tec protein tyrosine kinase)
- TERT (telomerase reverse transcriptase)
- TMEM120B (transmembrane protein 120B)
- TRDMT1 (tRNA aspartic acid methyltransferase 1)
- TRPV1 (transient receptor potential cation channel subfamily V member 1)
- TSSC4 (tumor suppressing subtransferable candidate 4)
- UBXN6 (UBX domain protein 6)
- UNC93B1 (unc-93B1 regulator of TLR signaling)
- ZFYVE16 (zinc finger FYVE-type containing 16)
- ZMYM3 (zinc finger MYM-type containing 3)
- ZNF219 (zinc finger protein 219)
- ZNF250 (zinc finger protein 250)
- ZNF324 (zinc finger protein 324)
- ZNF747 (zinc finger protein 747)
